Set: PRKCZ KO MOUSE GSE29145 SAMPLE 320
Species: Mus musculus
Database: KEA3, kinase perturbations GEO library
Content: genes that change after a single kinase is perturbed (GEO study)

Genes (427):
Marcksl1, Akirin1, Klf4, Tox3, Mtmr12, Sat1, Hbegf, A130038J17Rik, Tgfbi, Sh2d4a, Fat1, Vasp, S100a8, 9330112F22Rik, A130012E19Rik, 2610319H10Rik, Gadd45g, 9930024M15Rik, 9230108I15Rik, Ube2q2, Pou3f1, B3galt2, Csnk1g3, Gch1, Sdc4,
Junb, Fosl2, Rnft1, Idi1, Gas2l3, Snord47, Klhl6, Cmtm6, Adamts9, Usp38, Cnn1, Edn1, Rab20, Gm8203, Ccdc146, Ankrd2, Rai2, Il6, 2310040G07Rik, Ppm1h, Eef1akmt2, Nrn1, Ppm1e, Enah, Dipk2a,
Pakap, Hspa1b, Sap30, Chaserr, Synpo2l, Nr4a1, Thrap3, AA409587, AI607873, Slc25a16, B430316J06Rik, Snx10, Bpnt1, Serpine1, Ereg, Actc1dt, Nfil3, Enpep, Ccl2, Rras2, Ints2, Phlda1, Zfp931, Gm14399, Dusp1,
Mt2, Taf9-ps, Rasl2-9, Plscr1, Bmper, Ddit4, Neb, Ubtd2, Lmcd1, Egr2, Gtpbp4, Nudt18, Plscr2, LOC106740, Rcan1, Cxcl14, Clec4a3, Adamts1, Cep170, Eea1, 6030422H21Rik, Lrrn4, Igfbp3, Tbx2, E230013L22Rik,
Sprr1a, Ankrd28, Gm2897, Cd52, Napepld, LOC100505062, Upk3b, Snhg14, Filip1l, Atp8b1, Atf3, Pik3r3, Tnfrsf12a, Dcun1d3, Nuak1, Csrnp1, Itga1, Bambi, Egf, S100a9, Cdr2, Gca, Tlcd5, Apold1, Sirt1,
Dram1, Thbd, Resf1, Zbed4, Smad1, Spp1, 8030442B05Rik, Mcam, Tmx1, Zcchc10, Ugdh, C030011L09Rik, Pwwp3b, Wif1, Tab3, 6330563C09Rik, Malt1, Ccnyl1, Pnp2, Csf2rb2, 1110002E22Rik, Nppb, Btbd10, Maff, Rmdn2,
Picalm, Map3k1, Ccn2, Tmem45a, Ccn1, Rel, Ccl8, Ywhaz, Srsf3, LOC75771, Ch25h, Slitrk4, Hal, 1700071A11Rik, Irs2, Fos, Alad, C1rb, Klf16, Gm6682, Pkdcc, Zzz3, Pald1, Ptbp2, Fgf18,
Xirp1, Ankrd23, Polr1e, Spsb4, Shb, Nab2, Gm14326, Ampd2, Abi3bp, Asb5, Zfp62, Ctss, Wsb1, Hspa1a, Hcn1, Plekho1, Scoc, Scin, Gm14434, Tnfaip6, Cd44, Gsta1, Smim3, Isg20l2, Ms4a6b,
Ptpn12, Eif1a, Ccl6, Lilrb4a, Zdhhc21, Tdg, Per1, Ccl12, Pygl, Pramel12, Chm, Thbs1, Il15, Cma1, 1700023H06Rik, Psat1, Ifit2, Otulin, Ptprr, Sco1, Dnajb14, Prss23, Ifit1, Mir22hg, Gask1b,
Met, Jun, Kcnq1ot1, Col4a5, Klhl2, Rasl11b, Eprn, A130040M12Rik, Kif26b, Pxylp1, Caap1, Rtn4, Igf2bp2, Sgk1, Jakmip3, Ell2, Phldb2, Ofd1, Cyb561, Mir17hg, Ago2, 1200016E24RIK, Atp7a, Homer1, Fgl2,
Nherf4, Gm3373, Ccl7, Tstd2, Zfyve16, Rrp12, Gnai3, Itpripl2, Cdkn1a, Kpna2, BC010981, P2ry6, Timp1, Hck, Egr3, 4921524J17Rik, Ccdc122, Ehbp1, Mcm3ap, Otud1, Lrrfip1, Pdcd7, Slc25a36, Pcdhb20, Lcn2,
Klhl40, 3830403N18Rik, Eva1a, Col5a2, Styxl2, Socs3, Rnf115, 5033430I15Rik, Egr1, 2210418O10Rik, Zfp263, Gan, Myc, Errfi1, Ldlrad3, Lcp1, Actr3, Glt28d2, Hspa1l, Rnd3, Cyrib, Rida, Fgf16, Xlr4b, Btg2,
Shc4, Cytip, B430203I24Rik, Gm13889, Vegfc, Nop58, Jdp2, Hecw2, Nufip2, Tmprss13, Tm6sf1, Cpap, Rrp8, Arrdc3, Slc10a6, Pdlim3, Depp1, Pde12, Abra, Ier2, Azin1, Gtf2f2, Bhlhe40, 1700012D01Rik, Calhm5,
1500002F19Rik, Lad1, Nfkbiz, Kdm2b, Tubb2a, Tgfb2, Slc38a2, Mob3a, 2810455D13Rik, Ogfrl1, Chac2, Aldh1a2, Nr4a3, Nudcd2, Gga2, Noazfp, Chuk, Fpr2, Mtmr2, Klf6, Srpk2, Nfkbia, H2ac19, Uck2, Amy1,
Lrp11, Ermardl1, Ctbp2, LOC100040601, Gm14419, Cubn, Klf2, Kif5b, Cd163, Ldb2, Ctps1, Fem1b, Tjp2, Uap1, Rgcc, Ifrd1, Spred1, 1500009L16Rik, Mat2a, Helz2, Chsy1, Slc41a2, Cul5, Rgs19, Vasn,
Ptpn4, Ifitm6, Nabp1, S1pr1, A130010J15Rik, Pcdhb17, Csgalnact2, Serinc5, Ccnk, Sowahc, Gem, Prkaa1, Zfp36, Gm14288, Tiparp, Gm8801, Tmem71, Ppp1r14c, Zfp326, Slc25a31, Pprc1, Cfh, Nedd9, Gde1, Cerk,
B230337E12Rik, Ckap4, Efhd2, Ntn4, Plekha8, Tmem123, Hdhd3, Ier5, Enoph1, Pfas, Klhl41, Prg4, Cebpd, Mbtps2, Ccn5, 9130004J05Rik, Sp3, Sumf1, Cd14, Cpa3, Zfp568, Pdgfc, Ltbp2, Fubp3, Fah,
Tent5a, Rnf125
